Organism: Homo sapiens
Source: Enrichr library LINCS L1000 Chem Pert
Set type: genes differentially expressed after treatment with a drug or compound
Resource: https://clue.io/

Up-regulated or higher (36):
- ABCE1 (ATP binding cassette subfamily E member 1)
- ALDOB (aldolase, fructose-bisphosphate B)
- ALOX5AP (arachidonate 5-lipoxygenase activating protein)
- ANK1 (ankyrin 1)
- ANKRD12 (ankyrin repeat domain 12)
- APOE (apolipoprotein E)
- CASKIN2 (CASK interacting protein 2)
- CD81 (CD81 molecule)
- CLN3 (CLN3 lysosomal/endosomal transmembrane protein, battenin)
- CUL4B (cullin 4B)
- DTL (denticleless E3 ubiquitin protein ligase adapter)
- DUSP1 (dual specificity phosphatase 1)
- EP300 (EP300 lysine acetyltransferase)
- FDFT1 (farnesyl-diphosphate farnesyltransferase 1)
- FERMT2 (FERM domain containing kindlin 2)
- FOXM1 (forkhead box M1)
- GABRP (gamma-aminobutyric acid type A receptor subunit pi)
- GNG5 (G protein subunit gamma 5)
- GYS1 (glycogen synthase 1)
- IL12A (interleukin 12A)
- INF2 (inverted formin 2)
- IPPK (inositol-pentakisphosphate 2-kinase)
- KAZALD1 (Kazal type serine peptidase inhibitor domain 1)
- KIF18B (kinesin family member 18B)
- KLHL27 (kelch like family member 27)
- LINC01565 (long independently transcribed non-coding RNA 1565)
- MLEC (malectin)
- PLA2G2E (phospholipase A2 group IIE)
- PMAIP1 (phorbol-12-myristate-13-acetate-induced protein 1)
- PTK2B (protein tyrosine kinase 2 beta)
- RAC2 (Rac family small GTPase 2)
- RPAP1 (RNA polymerase II associated protein 1)
- SYNGR3 (synaptogyrin 3)
- TBC1D1 (TBC1 domain family member 1)
- TJAP1 (tight junction associated protein 1)
- TP53BP1 (tumor protein p53 binding protein 1)

Down-regulated or lower (33):
ACOX1, ALG6, ARHGAP28, ATF4, ATP2A3, BUB1, CA12, CACNG4, CACNG5, CBFA2T2, CDC14B, CIZ1, CLTA, COPZ2, CPNE3, DECR2, DHRS2, ENPP1, GABRA4, GNB5, HEBP1, HLA-DRA, HLF, HLTF, IGFBP1,
IGFBP2, KLF3-AS1, MNAT1, NAXD, NOTCH1, PPP2R5A, REX1BD, RRP1B

Gene set: CPC006 HA1E 24H-retinoic acid-40.0
